Organism: Homo sapiens
Source: Harmonizome dataset NIBR DRUG-seq U2OS MoA Box Gene Expression Profiles (part 1 of 2)
Set type: drug perturbation
Association: gene-drug perturbation associations by differential expression of gene following drug perturbation
Measurement: gene expression by RNA-seq

Increased expression (1333):
HES4, CYP4F2, MT1E, IRGM, MT1X, MT2A, CLU, EEF1D, SLC25A21, PRDX1, ISG15, PLK5, RPL28, SERPINB2, MMP10, GAST, PLIN5, CSF3, DNAJB1, ATP6V0B, RPL18A, MMP1, TIMP1, CCN2, GPX4,
HBA2, CYP4F3, RPS18, RPL8, POLR2L, EGFL7, NOSIP, DISP3, PHLDA2, SQSTM1, TMPRSS9, UPP1, UBA52, BAIAP2, TNFSF9, RRM2, CHGA, TMEM205, STMN4, MT3, PRR20G, SHD, ZNHIT1, TUBB2B, PLK3,
MSRB1, PIM3, RPL18, ATP1B2, HBA1, RPS10, RPLP2, RPL3L, MRPL55, MRPL13, DYNLL2, ATG101, FAM89B, NXF1, COX6A1, DCXR, AVPI1, SEC14L5, ZNRD2, ANTKMT, CKB, EHD1, HPCAL1, SELENOM, GSTP1,
SERTAD1, RPS15, HSPA1A, PIKFYVE, FRG2, TUBB2A, IFI30, TUBB4B, RPL29, RPL35, NDUFB10, FLNC, DNAH3, RPL36, NR1H4, ARC, BLVRB, MICA, RPS2, EIF4A3, SERPINE1, PAEP, OAZ1, PNPLA2, RPL19,
VGF, DUSP12, SMPD3, MT1G, IER2, SUPT5H, RPL38, CPA4, SDC4, SNRNP25, LOC112694756, GNB1L, TCN2, ARID5A, PARP16, NDUFV1, AQP3, DHRS2, CBX4, KLC3, FAU, FTCD, SIRT7, PEX16, GCAT,
SCRT1, RNF138, RHOB, JPT1, CGREF1, TECR, OSER1, SYNGR2, RPS19, ELOF1, OTOP2, DEF8, RPS9, IL11, MAP2K3, BOLA2B, ACOT7, TENT5B, ARFGAP1, AAMDC, CYSRT1, IER3, RNASE7, RPL37, DUSP2,
TRIM9, AREG, ARL4D, RNASEH2A, MT1H, NR4A1, RPL23, TPI1, MKNK2, PPY, HS3ST6, METRNL, ATG4B, ASMTL, KLF2, TUBA4A, PLIN3, MRPL41, NAA38, BOP1, GADD45B, RND1, SIGIRR, RSL24D1, TPRN,
JMJD6, ASB6, MT1F, APEH, SLC2A3, LRWD1, SSR4, HES6, NANS, MAFK, C19orf81, ZNF669, HMGCS1, ADRM1, MED29, RPS21, SF3B5, MDH2, C11orf86, RRAD, TGFB1, CCDC85B, PMM1, SBSN, MIGA2,
ATG2A, NGFR, CAMKV, NAA10, EPHB3, A1BG, PCSK1N, RAB3A, PLAT, ETFB, SNX8, CD320, PUSL1, C11orf96, RNF114, DDIT3, LIN37, FOS, UBL5, TUSC2, IFT22, SREBF1, PRDX5, RHBDD2, CALN1,
CSRP1, MYH6, CHST8, SNRPD2, CHAC1, NQO2, BIRC3, GSTT2, IZUMO4, COL26A1, THEM6, RPL9, PER1, ARID3B, RDH8, PLEC, CRYM, PLA2G15, RPS16, RPL26, PGP, ADCK5, CDKN1C, PSME2, CALY,
EIF3L, SNAP29, NDUFA2, SOD2, HAP1, BIK, CARD19, RNF223, ATP5F1D, AAK1, HID1, COXFA4L3, ARL14, SLC38A1, CEP131, ASL, COX4I1, UFD1, KIFC2, CRISPLD2, UBXN1, DNAI1, GOLGA7B, HDAC5, MCL1,
TMEM198, GAPDH, SPTAN1, ING1, PLCD1, EGR4, KHK, CLEC11A, TTC9B, PFDN5, ARRDC4, SMARCD2, INSIG1, PGF, MYL12A, BTBD17, NDUFV3, PRKCG, SAT2, CARHSP1, PLEKHO2, EIF3C, CIB1, SRXN1, SNAI1,
PCMT1, TXNIP, PTPN1, RPS27, GRN, GPAA1, NDRG1, ZFP90, KLHL21, EMC3, PTX3, RPL27, NDUFB7, CIAO1, MCRIP1, NIT1, ZNHIT2, CRK, AURKAIP1, YKT6, DHDH, POLR3H, RPL36AL, TALDO1, BRMS1L,
GPS2, IGSF8, GABRD, MAFF, PARD6A, SLC25A4, MOB2, TFIP11, SLC52A2, NTMT1, REEP6, EDF1, PRADC1, POP7, SIRT2, MANF, UBB, MRPL40, DUSP5, SNN, GAL3ST1, ERN1, EIF3K, LRRC14, CHTF18,
ORMDL2, MSX1, DAGLB, ZC3H12A, WRAP53, ATF3, PHKG2, COPE, CBR1, UCN2, RPUSD1, NUDT22, ALAD, RBBP6, ZNF593, SOWAHC, POLR1D, CEP19, CRELD2, PRMT2IP, DUSP18, CDC42EP2, KIF19, VDAC2, RPS5,
DENND3, SAR1A, SDF2L1, TMEM120B, RFPL4AL1, HMOX2, EXOSC4, RFPL4A, RPL32, ZFP36, EMC9, EIF1AD, RELT, SLC39A3, TBCC, RGS16, HSPA1B, PI3, CDH15, SNAPC2, ABTB1, COX5A, TIMP2, ROGDI, SEPTIN12,
SYN1, SYP, NATD1, INTS11, CIAO2B, TPT1, SURF2, TMEM256, HES7, AMDHD2, TXNDC17, DGAT1, CDPF1, KCNQ2, PLXNA3, IRF8, BAIAP3, NAGK, NDUFB9, TACC1, FOSB, LRRC46, PGM2L1, ATP6V0D1, SLC26A6,
UTS2B, CCS, ATOX1, LPIN1, CPLX1, STC1, HSP90AA1, GALR2, RPS25, MAP1LC3B2, LYPD3, ALDOC, RNF24, APRT, PPP1R3C, RPUSD2, SPATC1L, SCO2, CDC37, USP20, ZMIZ2, NFKBIE, PCYT2, ZNF114, SLC25A25,
RUNDC3A, COX5B, LCMT1, RHOF, PLAUR, RPL10A, RPL4, POU2F2, PCID2, ZNF707, RPL31, SESN2, AFMID, LRRC23, CTSB, MAPK8IP2, VAMP1, MICALL2, TNFRSF12A, AFTPH, FSCN1, EXT1, IPO13, DAPK3, GCDH,
MUC5AC, RPLP1, SLC39A4, ZFAND2A, YIF1A, MIDN, LGALS7B, PPP2R5B, SLCO4A1, HEXIM1, PRDX2, SWI5, GGA1, ROPN1L, MCRIP2, RIMKLA, MAPK8IP1, WIPF2, FGFR3, GM2A, BBC3, MAP3K14, SPATA33, ATP6V0C, TOMM20,
ADM, CYB5R1, RAET1G, BIN3, ALAS1, SERPINB1, CDC20, PSMD4, FHOD1, C11orf24, SUN1, ETV7, GDE1, ERCC2, OCEL1, ELOB, CLBA1, SNAPC4, EMD, ABCA7, CLDN6, MAP1LC3B, SUPT4H1, POLR2H, DRAP1,
BATF, CHMP2A, SEC11C, VASN, ZCCHC17, UBE2S, LMNA, TPRG1L, MFSD12, MATK, PIGH, FBH1, EPAS1, TMEM52, EHBP1L1, SYVN1, ERRFI1, UFSP1, TEX19, SPSB3, TSEN54, RUVBL2, POP5, SMIM29, HS6ST1,
TMEM145, PAG1, CDKN2D, EIF3G, UNCX, TPPP, DPM1, FXYD7, FBXO31, PLEKHB2, GMPPB, ELF3, ZBTB48, TMEM177, HDAC3, GMPR, MARK3, SLC30A3, LMBR1, SYT5, FAM222A, PKD1, ARG2, MTMR14, N4BP3,
PXMP4, FOXO1, SLC66A2, RDH13, EFNA3, PPP1R12C, CREB3L4, ETHE1, RPL37A, TSPYL2, CARS2, OSBPL2, SCN3B, INAFM1, TMC8, METTL23, DNAAF2, ARSA, IFT27, UQCRC1, ZFYVE27, RPL11, CHLSN, TMEM208, SLC17A7,
ETV5, TMEM201, C19orf73, SACK1G, C19orf53, FRMD8, WNT9A, CHPF, IMPDH2, NDUFA11, FLAD1, SIRT4, TUBGCP6, UBE2O, CSRNP1, KCTD11, RACK1, RMC1, SLC25A44, ATP5MC3, CD83, LAIR2, ZNF782, RPS13, PFKFB4,
GMCL1, FBL, BUD31, ATRIP, C1S, ALKBH7, E4F1, RALY, SERTAD3, DRC9, AKAP8L, ZDHHC11B, KRT17, TUFT1, ACSBG1, MBD1, RAB40B, SOCS4, MORN2, MCAT, ULK1, STAP2, CRTAC1, FBXO33, OLFM1,
PIP4P1, EIF2B2, ALKBH2, MRNIP, CCL20, PAXX, MAP3K3, EIF4EBP2, PPFIA3, HLA-DMA, HPCAL4, FASTKD4, PPM1J, CRYBA4, ATP5ME, FAM53C, MFGE8, ID2, STX1A, ZMYND19, TP53BP1, RHEBL1, MAST3, ZMAT4, TBC1D16,
KATNB1, SPSB2, PI4K2A, TMEM41A, FLYWCH1, RPS24, TENT5C, ICAM3, P4HB, SELENOO, B3GAT3, PTPRH, RAB5IF, SHB, FAM234A, EPOR, PPP1R16A, RNF181, TMEM141, PITHD1, HOXA5, RRP9, MAMSTR, SLC9A1, NOL6,
MAN2B1, TRAF4, PTGES, INTS1, KCTD5, NEDD4L, ANKRD1, CRLF1, LGALS1, RPL7A, ZNF90, ARHGAP9, PYCR3, R3HCC1, GBA2, ETFBKMT, CHST12, BRD2, AGPAT2, CBX7, MED9, NAT8, TUBA1A, SLC38A12, FAM117A,
APLP2, TMEM184B, HELZ2, CRB3, COX14, NOC2L, LENG1, RHPN1, IRF1, CHCHD7, DPCD, MAPK8IP3, UBL7, KIF3B, PBXIP1, FAM174C, UNC13B, PSMB1, SERINC3, C9orf78, MARK4, COLQ, TESK2, PHETA1, ZNF394,
TMBIM6, PLEKHH3, TAOK3, SGK1, GDAP1L1, EZR, PISD, PSMG3, MYO9B, STK17A, TULP3, MEN1, RAB24, TPPP3, MBD3L3, UNC5B, MRPS17, JUND, GZMM, OLIG2, PPP1R15A, SUPT6H, SH2D2A, TXNL4B, SELENOW,
PLEKHF1, ENGASE, ADPRHL1, TEDC2, TRIM26, NOTCH1, ACAA1, SIRAL2, GRTP1, RGS2, LPCAT3, TUFM, ABAT, TMEM86A, CCND3, SPANXN3, AHRR, KCNAB2, PDCD11, BAMBI, TMEM160, JMJD4, THAP4, BCAP31, CDK5RAP1,
LFNG, METRN, GPANK1, PUS3, COX6B1, AXIN1, CCDC134, PSMA5, STX10, ZFYVE1, ZSWIM8, TCTA, C22orf23, POLR1E, FARP2, CLIP2, SORT1, PARD6B, RAD9A, PRRT3, BTG1, SH2D3C, KANK4, ZNF583, C2CD2L,
TOLLIP, PPARGC1A, SLC6A8, AURKC, PAIP2B, FRG2C, ABHD2, SAPCD2, TBC1D20, DCTN3, KIF9, GRHL1, SLX1B, LRPAP1, ESS2, CYTH2, CHRNB2, TMC6, STARD5, ZER1, DGAT2, SNCB, TIGD3, ZNF324, NLRP1,
MXD4, CCDC28B, SLC16A3, TINAGL1, ANKZF1, DPYSL4, ACOT2, GCH1, RELL2, LRRC73, BET1L, XAGE1A, GFOD1, KIAA0513, GALNT18, SMPD1, PPP1R35, TAF10, INTS5, ACYP2, WIPI2, SAP18, RGS3, ARRDC1, NFIL3,
HEMK1, CCDC184, NUDT16L1, RNF126, STAT1, MPV17L2, ZNF550, CXXC1, AP1B1, TRPT1, IGSF9B, TOR1B, RPA3, GRIK5, SULT1A4, NSMF, LGALS9, TAF1C, RPL35A, DACT3, MRPL10, BRINP1, MAX, MEF2B, ZNF557,
MMP15, TMEM50B, PIH1D1, RBM6, TATDN2, IDH3A, RASGRP2, ZNF526, ABCF3, GPS1, ACAP3, WDR47, FAM43A, RNASEH2C, RHOT2, SLC19A2, AKT1S1, FGFRL1, PSMD2, TPO, SURF1, CSPP1, LMF2, ARRB2, ATP6V1F,
TRAFD1, NDUFAF1, ALKBH5, SH3GLB2, EIF4A1, ZKSCAN1, PLEKHM1, RWDD2A, SERTAD2, EHD4, PTGS1, CDK2AP2, EIF2B3, CKMT1A, LUZP1, CCDC112, KLHL24, CLSTN1, GYS1, SLPI, GABBR1, PPFIA1, NKIRAS2, DNAAF3, SLC25A28,
NFKB2, ZNF585A, LSR, DGKQ, CAPN5, TKT, CD55, YPEL3, TRMO, SCLY, EMC7, GFPT2, ALS2, ACOT4, SLC35E4, CHID1, AIF1L, SPATA2L, CCNE1, UROS, MTHFR, SLC27A1, MAFA, COL5A3, FKBPL,
CYSTM1, PACSIN2, IL11RA, UBAP2, GRB2, IRF3, AGFG2, PDHA1, MAPKBP1, FAM229B, DHDDS, TSPAN33, DFFA, TOX4, TRIM49B, POLR2J3, CARD9, LYSMD4, CPEB4, RUBCN, ABHD15, ENDOG, TBL3, TUT1, RUNDC1,
PIP5K1C, NKD2, BSG, PAOX, GDF11, POLD4, OSTF1, HMGA1, PRKD2, DSEL, PDRG1, ZNF77, HMGXB3, SLX4, NPHP4, TCF15, SBF1, FBXL15, TRMT44, RNF25, ARID3A, CLPTM1, ACAD10, TTYH2, YTHDF2,
ACSL3, ATP8B3, ZNF10, SLC25A39, SIPA1, MOAP1, SLC30A1, PDLIM5, APBB3, MICOS13, LGMN, ACHE, TMEM63C, IQCE, CPTP, PDE4DIP, HGH1, KATNBL1, NOP2, RTF1, GSTM3, SYT12, PPP3CA, TBC1D10A, SMAP2,
STAT3, ZNF316, GDI1, CABIN1, DNM2, FAM107A, GSDMB, HINFP, ADARB1, MPC2, SLC45A4, KANK3, LTB4R, ZKSCAN5, NFKBIZ, ZNF445, FAHD2B, PMPCA, PODXL2, ACADS, SPAG9, PPARD, CSKMT, PRKAR2A, ZFP41,
RAP1GAP, C1QL1, ZNF701, FN3KRP, ISL2, GATA4, RCL1, CHKA, ACOT1, PCYOX1, ATAD3B, RAB20, KLHL15, MTG2, YWHAB, RPL27A, ZKSCAN3, TANGO2, BRAT1, NEFL, PPM1K, PFDN6, ABHD17A, ANAPC11, RPS17,
SNRPD3, BCL2L12, SERF2, PLEKHH2, PSME1, YPEL4, HIF1AN, FAM219A, LMCD1, VRK3, MFSD11, CD40, DUSP10, RNF113A, TMOD1, FRY, PIK3R1, LRRC59, PREB, TMEM151A, CLIC3, SELENOS, MMP9, INO80B, CTNNBL1,
NOP9, KCNC3, ACD, MSTO1, GOLGA3, MIB2, CCDC57, PARS2, GOSR2, GNG7, CTU2, HMOX1, TK1, ACSS2, GIPC1, ACTN2, ZFPM1, IDH3G, EDC3, TDRKH, CCDC32, WSCD1, MLYCD, GPAT4, DGCR6L,
UBE2G2, DNAJB11, CSAG2, POLR2J, RELB, BBS7, ENKD1, COL6A1, BAK1, TMEM59L, SYT7, KLHL28, FBXL20, HOOK2, NUFIP1, MAP1S, SLC12A9, RPS3, FXR2, SPPL2A, CGN, FAAP100, CBARP, POFUT2, ARHGAP26,
FAM187A, SNX11, SLIRP, CPNE9, TRIB1, PRPF4, ARPC5L, HADHB, POLR3K, EDC4, OPTN, PDPK1, MPND, NUBPL, MOCS3, TMEM120A, ST6GALNAC4, AGRN, RPL15, RGS17, FLNB, TSTD1, CAPRIN2, CBFA2T2, SLC2A4,
CD82, NAPRT, SRRT, HLA-A, HBEGF, ZMAT5, FLCN, ANKRD13D, HIBCH, RSBN1, PPP1R13B, YIF1B, TOX2, SLC6A3, BRI3BP, IMP4, TUBB4A, TENT5A, SLC8B1, MON1A, PTRH1, FZD5, RBM38, NOMO2, GALK1,
CNNM2, EEPD1, ZNF775, NSDHL, SAXO6, ZNF641, AK1, POLG2, THAP7, SEC13, OTUD3, POLR2I, SCAND1, GGCX, TNFRSF9, LMTK2, NR0B1, STX5, DNAL1, VPS8, RPL10L, RDH11, SDHAF1, SLC25A19, SPIB,
MYLIP, RETREG3, ING5, GNL2, USP35, MMACHC, COLEC11, TINCR, BUD23, EPB41L4A, WDR54, ZC3H10, CAMK2N2, NAT16, PLTP, GCNT2, ZNF547, TTLL3, INPP5K, SLC25A33, MPC1, SZT2, C2orf81, RPS11, GCLC,
FLYWCH2, PDE12, LCN15, OBSL1, ESRRA, PROC, KIDINS220, POMGNT2, LMTK3, DZANK1, ADAMTS15, WHRN, SCYL1, ARMC7, TUBA3E, POLM, SH2D4B, TOM1L2, ARL14EPL, ELOVL4, CHMP1B, CCNYL1, TPCN1, CALCOCO1, INKA1,
WNT4, JSRP1, UBR3, UBOX5, TBC1D10C, PRR5-ARHGAP8, ZNF517, PYGM, VWA5A, TBC1D17, AARSD1, CEBPA, GMPPA, COQ8A, ZNF175, RBCK1, PITRM1, ORAI1, TFB1M, RTTN, MRPL36, VWA5B2, INPP5A, KCTD17, COL18A1,
GCNA, ABHD11, ZDHHC24, ZNF200, PSMB3, STOML1, PLCXD2, MYO1F

Decreased expression (2528):
TRIP6, CLPTM1L, NNMT, TMSB4X, SERPINH1, TUBB, DTYMK, HDGF, AP1M2, RAB34, TPM1, PCLO, CDK4, CMTM3, GNAS, LOXL1, KRT81, HSPB1, PCBD1, PMF1-BGLAP, BIRC5, LSM7, TYMS, CAV1, CRYAB,
FHL2, TXNRD2, MFAP2, LARP6, CENPM, GNB1, NDUFAF8, FSTL1, MAGED1, CSDE1, PDLIM2, PSMB5, STMN1, HRNR, MDK, PDLIM1, IRAK1, JTB, SUN3, KRT80, TAGLN, LOXL4, PTMA, RAB32, SYNPO,
YBX3, S100A10, RAB15, KRT75, ANP32B, TUBA1B, TFDP1, EVA1A, CCND1, PHLDA3, COMMD7, TPGS2, SHISA5, EDN2, ARPC1B, BRK1, MARVELD1, TUBB6, CKAP4, UBE2C, RHOBTB3, RAN, NUPR1, MICALL1, AXL,
COMT, SUMO2, HDAC7, SCD, SNX17, CNN3, NME4, HNRNPD, SCARA3, SNX5, KCNMA1, GPX8, ANXA10, CDK6, SPARC, PHF19, UBE2E3, TSPO, TGFB1I1, EMP3, NUCKS1, SRI, CAMK1, C1orf53, F2R,
APEX1, C1orf198, TLE5, ITGB5, ADI1, SPATS2L, HAPLN1, MTCH1, NSD2, CCDC50, ATN1, COX8A, MAGED2, FIS1, SYDE1, PEF1, QPRT, COMMD4, RBP1, HSP90AB1, ALDH3B1, DNPH1, THY1, PACSIN3, SDC1,
ARHGEF40, FKBP9, TIMCC, SEPHS1, NEK6, TAPBP, PFDN1, HIGD2A, VOPP1, PEA15, MSANTD3, SRMS, TMEM98, GNG5, RHNO1, PFN1, MMP24, ILF3, KCNN4, TRIM16, IRS1, ANAPC16, ZNF580, UBTF, TNNT2,
SMARCB1, TXNDC5, HAX1, FST, CD151, PARD3, GABARAP, SZRD1, CCNB2, HCFC1, BACE2, TCP11L1, MARCKSL1, CCDC80, LAYN, RNF7, URGCP-MRPS24, DCTD, CTSC, HNRNPC, NF2, NCS1, NDST1, CAPZA1, CNDP2,
ARF5, DDB2, CAPNS1, SIRPA, CAPN2, TPM4, EIF2AK2, FAM219B, AMIGO2, YDJC, PLEKHJ1, RPS27L, PCBP1, IGFBP5, FAM111A, OLFML3, TNFRSF1A, GPX1, PYCR1, MMP2, TUSC1, HNRNPUL1, SSRP1, SCRN1, SMCO4,
ACTN1, ERH, XRCC6, GPC1, LRRC41, TNNT1, TRPM2, HDGFL3, USP5, C22orf39, TEAD2, UBE2J1, VIM, LSM4, RANBP1, UBE2L3, RNF5, RNASE12, HMGB2, RPN1, FUCA2, BABAM1, EIF4G2, AP2M1, NAP1L1,
SRPX, ITPA, SDC2, MAGEA8, CCDC9B, YBX1, S100A2, TMEM109, EIF6, B4GALT2, SPG21, KLK6, DHRS4, MAGED4B, REPIN1, TAGLN2, C1orf216, DBN1, LANCL2, MAP1B, PTPRA, AURKA, GXYLT2, NCF2, SHC1,
HNRNPAB, HNRNPR, LMNB2, ERG28, LZIC, MID1IP1, ELAVL1, SLC12A7, PLP2, STOML2, RBM3, HDDC2, BAX, FRMD6, DDX54, CERS2, NPM1, CENPF, PPP1R14B, HINT1, CCNI, MRPL9, CRTAP, S100A11, EIF2S2,
LAPTM4B, PIGW, NFIB, MISP, CALB2, CUEDC1, CSDC2, CSE1L, CDK2AP1, COL16A1, NELFCD, RNPEP, TMEM123, RAD23A, PDIA6, CCDC102A, ANO2, LYPD1, PSMB8, ANXA8L1, FOXS1, URI1, LASP1, PPP4R1, KEAP1,
VPS72, MTHFD1L, SAMD1, CISD2, MYBL2, CCND2, SHMT2, GTF3C6, HOMER3, CTPS1, CKS1B, WNT6, PGM1, TOP2A, GAS6, PPP4C, BABAM2, LTAP1, CALM2, SMAGP, RNF103-CHMP3, CDKN2C, STARD8, MELK, PDAP1,
CNPY3, FOXD1, PFN2, CUL4A, COL1A1, KCTD15, ANXA2, ARLN, CAVIN1, TMED4, CHCHD5, ARID1A, FBXO7, DYSF, GSDMD, NCOR2, BOD1, CALD1, PLK1, CDK14, PTGES3, UCK2, GLO1, ZNF655, UBE2D3,
LZTS2, ANXA1, DEK, STK25, KTN1, SMIM44, MAP4K4, MAPKAP1, MAGEA4, MAF1, USP22, RPLP0, SMAD3, CCNA2, SMG9, TGFBI, HNRNPA2B1, BEX3, KHDRBS1, ZWINT, ACKR3, MAGEA3, TUBA1C, PMEPA1, ADD1,
PHLDB1, OSBPL10, RCN1, OST4, VDAC1, TRPC4AP, TNRC18, LRP10, SORBS3, IRF2BP2, DDX17, ENO1, MBOAT7, TPX2, DCTN2, PTPMT1, SYNGR1, KIF4A, CTSL, HOXC11, HSPB8, NDUFS2, ANP32A, MTHFD2, SNRPC,
LTBP3, PON2, CISD3, TRIOBP, IFRD2, TAF9, FEN1, UBAP2L, RBMX, CMTM7, ZXDB, MORF4L1, EEF1A2, JPT2, SF3B3, PCLAF, GTF3A, GTF2IRD1, CYTL1, GLS2, XPO1, PHGDH, UFC1, TP53I3, TMED10,
CTDNEP1, IL18, SEPTIN8, CDC123, UBE2R2, YWHAQ, CASP4, PYM1, BID, CC2D2A, EWSR1, MYL2, MOV10, PARVA, DNAJC8, USF2, KRT8, MYH9, ZFP36L1, SEM1, SMIM10L1, PTPRF, FOXF2, CHRAC1, NFKB1,
LIMS1, PTPN21, SNRPB, FJX1, ECH1, PKIG, CTDSPL, MED28, MCRS1, COL4A2, IFITM3, MRPS16, CCT3, SYNCRIP, TGFBR2, GLI2, PXMP2, SALL2, KDELR1, MTHFD2L, MRPS7, EHD2, NEDD8, CFH, LTBR,
PSMD8, CDC42, TCF25, PFKL, AKT3, ADAM19, PPP2R1A, TSPAN31, CRMP1, SELENOH, MAPK1IP1L, WSB2, CIAO2A, NDUFS3, SRSF9, NFYC, NADK, LITAF, ITGAE, FXYD5, MRPS11, TBC1D5, EPS8L2, FKBP1A, GSTZ1,
WDR18, IGFBP7, PLPP4, AK5, CPNE2, RNASEH1, SGCB, MYEOV, ANAPC15, SLC39A1, MTA3, ARPC5, ITM2C, ENC1, PARVB, MAPK12, QKI, TRIM58, TMED9, PTPN18, HTATIP2, DNPEP, P4HA2, P3H4, MICOS10,
PKN1, C1orf122, CDCA3, FADS2, BMP4, MPDU1, MFAP5, ZNF609, SERTAD4, TNS3, NT5C, NSD1, MXRA8, MRFAP1, SDK1, TRIO, CHD3, RNASE3, LRRN1, MYDGF, DAXX, CRTC3, POLA2, WNT5B, ASXL1,
ABLIM1, EBPL, SDR39U1, VPS28, RAB43, DNAJC9, COPZ1, LIMK2, YAP1, AKR1B1, RIPOR1, SHCBP1, NBDY, YWHAE, KPNB1, CCT5, TLN1, ID3, ATRAID, BAG2, GSDME, RNF144A, CXXC5, CHCHD1, APOBEC3C,
ARHGEF39, ZYX, GSTM4, HNRNPU, PSMA4, RBX1, JDP2, ACBD6, IQSEC2, LINC02762, ITGA3, SLC2A4RG, CCT7, PNMA6A, UNC13D, HMGB1, TOR1A, RCC1L, PHPT1, TSPAN4, PTPRM, KCTD14, PDCD2, NCSTN, GNG12

Gene set: BC-54-ON71_10uM
Dose=10uM, CID 9958520, Reported to be a general HDAC inhibitor targeting HDAC1, HDAC2, HDAC3, HDAC4, HDAC6, HDAC5 (Novartis, 9958520)
Link: https://pubchem.ncbi.nlm.nih.gov/compound/9958520
